CPC016 ASC 24H-gr 55562 dihydrochloride-10.0
Homo sapiens, Enrichr library LINCS L1000 Chem Pert

Set type: genes differentially expressed after treatment with a drug or compound
Resource: https://clue.io/

Up-regulated or higher (70):
ABCG1, ADAMTS2, ADCY2, ADCY3, ADGRE5, AMBN, AMPD2, ANK1, AP1M2, AP3D1, APBB2, APC, ARHGAP25, ATG3, BACE1, BCR, BLK, BRAP, BZW1, CA12, CACNA1I, CACNB1, CALM1, CCL11, CCL5,
CDH2, CEP83, CHD8, CHIC2, CNOT6, CPS1-IT1, CREBZF, CREM, CRIPT, CRTC3, CRY2, CRYGA, CRYGC, CYFIP2, DAZAP1, DDAH1, DHRS12, DMAC2, EAF2, EIF4EBP1, EIF4ENIF1, EIF6, FAM163A, FSTL3, GRM4,
GRN, H2BC8, HADHB, HLA-DMA, HLA-DOA, HTT, IFNA2, LDAH, LOXL1, LPAR2, NFX1, PGM1, PPP1R17, PSME2, PTPRF, RAB11FIP2, RMC1, TMEM109, TMEM161A, ZNF451

Down-regulated or lower (67):
AFF1 AKR1A1 AP1S1 APOE ATRX BCKDHB CACNB2 CALY CDC16 CDKN2D CEP76 CMAS DIPK2B DLEC1 DLGAP2 DRAP1 DTNB ENDOU GATA1 HUNK HUS1 IFT122 IFT74 IGHM INHBE
INO80B IPO7 ITGA2B KARS1 KAT7 KCNK5 KHDRBS3 KIAA0509 KRT31 LHCGR LIMCH1 LMX1B MAB21L1 MARCKS MAU2 MYOZ1 NR3C1 NRXN2 ORC1 PARD3 PATZ1 PIP4K2A PREPL PRKCI PRPF18
PRPF40A PTMA PTPRF PYCR3 RPAIN SIGLEC8 SNX11 SPICE1 SYTL2 TCF12 TM4SF1 UBR7 ULK2 WASHC3 WFDC8 ZKSCAN5 ZNF232
